Gene set: DA-32-QL71_10uM
Species: Homo sapiens
Database: Harmonizome dataset NIBR DRUG-seq U2OS MoA Box Gene Expression Profiles
Description: Dose=10uM, Namodenoson, Adenosine A3 Agonists targeting ADORA3 (Novartis, 3035850)
Link: https://pubchem.ncbi.nlm.nih.gov/compound/3035850
Set type: drug perturbation
Association: gene-drug perturbation associations by differential expression of gene following drug perturbation
Measurement: gene expression by RNA-seq

Increased expression (61):
MMP9, KISS1, ATP6V0B, TIMP1, TGM2, ITGB5, SAA2, HDAC5, MRPL13, HMGA1, ID3, CTSB, SCG5, NNMT, HRNR, RPS5, ARPC1B, PDZK1IP1, FKBP1A, SAA2-SAA4, GUK1, CLEC11A, RPL18A, MT2A, SQSTM1,
RACK1, SH3BGRL3, EIF4EBP1, KRT18, TNIP1, ITPA, CD59, SPHK1, GIT1, PFN1, DUS1L, CDK2AP2, RPS15, APOBEC3B, SELENOM, SSR4, MVP, LINC02762, HGS, FAU, UBA52, SERF2, MT1H, DDX41, YPEL3,
RHOC, MFSD2B, RPS13, RPL15, IL32, RPL28, PRAF2, GPR176, PPP1R14B, CIB1, SLC25A39

Decreased expression (43):
TMSB4X, TPM1, TAGLN, KRT75, KRT17, CPA4, S100A10, MAGED1, MARCKSL1, PDLIM1, HSPB1, PGK1, SPARC, CXCL14, MYL6, CRABP2, CLU, DUSP12, CYTL1, MAB21L4, ADGRG1, CALM1, CALB2, NAGPA, GLS2,
ADGRL1, CNN1, SNAPC1, MMP24, KRT80, EDN2, S100A2, TIMP3, PFDN1, ACAA2, RAB11FIP4, KCNK1, LRRC37B, WNT11, TUT4, MED10, RIPK2, FAM47E-STBD1
